Gene set: CPC001 HCC515 24H-valyltryptophan-10.0
Species: Homo sapiens
Database: Enrichr library LINCS L1000 Chem Pert
Set type: genes differentially expressed after treatment with a drug or compound
Resource: https://clue.io/

Up-regulated or higher (55):
- ABHD2 (abhydrolase domain containing 2, acylglycerol lipase)
- DNAJA2 (DnaJ heat shock protein family (Hsp40) member A2)
- CERS4 (ceramide synthase 4)
- ATP6V0B (ATPase H+ transporting V0 subunit b)
- ADRA1A (adrenoceptor alpha 1A)
- GRM5 (glutamate metabotropic receptor 5)
- CASP6 (caspase 6)
- SMNDC1 (survival motor neuron domain containing 1)
- AURKA (aurora kinase A)
- EDA (ectodysplasin A)
- BTBD2 (BTB domain containing 2)
- CPNE6 (copine 6)
- ETF1 (eukaryotic translation termination factor 1)
- CORIN (corin, serine peptidase)
- CYTH1 (cytohesin 1)
- HPCAL1 (hippocalcin like 1)
- ZNF10 (zinc finger protein 10)
- PAGR1 (PAXIP1 associated glutamate rich protein 1)
- BCAP29 (B cell receptor associated protein 29)
- TRIM13 (tripartite motif containing 13)
- BTF3P11 (basic transcription factor 3 pseudogene 11)
- ACOX3 (acyl-CoA oxidase 3, pristanoyl)
- WIPF2 (WAS/WASL interacting protein family member 2)
- C14orf93 (chromosome 14 open reading frame 93)
- ATXN10 (ataxin 10)
- CTRB2 (chymotrypsinogen B2)
- FXYD5 (FXYD domain containing ion transport regulator 5)
- CD6 (CD6 molecule)
- SHTN1 (shootin 1)
- ASB4 (ankyrin repeat and SOCS box containing 4)
- GNAT1 (G protein subunit alpha transducin 1)
- ATP5PF (ATP synthase peripheral stalk subunit F6)
- IL16 (interleukin 16)
- MTMR1 (myotubularin related protein 1)
- SOX11 (SRY-box transcription factor 11)
- HTR3A (5-hydroxytryptamine receptor 3A)
- FAM20B (FAM20B glycosaminoglycan xylosylkinase)
- CLSTN3 (calsyntenin 3)
- ARFIP1 (ARF interacting protein 1)
- NHLRC2 (NHL repeat containing 2)
- PHKB (phosphorylase kinase regulatory subunit beta)
- NCK2 (NCK adaptor protein 2)
- ATP2B1 (ATPase plasma membrane Ca2+ transporting 1)
- CCKBR (cholecystokinin B receptor)
- NUDT21 (nudix hydrolase 21)
- GOLGA1 (golgin A1)
- RAP1GAP (RAP1 GTPase activating protein)
- AP3S2 (adaptor related protein complex 3 subunit sigma 2)
- BBS4 (Bardet-Biedl syndrome 4)
- BCL2 (BCL2 apoptosis regulator)
- LGI1 (leucine rich glioma inactivated 1)
- ELAVL4 (ELAV like RNA binding protein 4)
- ITGB4 (integrin subunit beta 4)
- GNL3L (G protein nucleolar 3 like)
- CCL18 (C-C motif chemokine ligand 18)

Down-regulated or lower (80):
- ULK2 (unc-51 like autophagy activating kinase 2)
- KIR3DL1 (killer cell immunoglobulin like receptor, three Ig domains and long cytoplasmic tail 1)
- IDUA (alpha-L-iduronidase)
- HEXA (hexosaminidase subunit alpha)
- CLN3 (CLN3 lysosomal/endosomal transmembrane protein, battenin)
- ALDH3A1 (aldehyde dehydrogenase 3 family member A1)
- NOC2L (NOC2 like nucleolar associated transcriptional repressor)
- APAF1 (apoptotic peptidase activating factor 1)
- GPRASP3 (G protein-coupled receptor associated sorting protein family member 3)
- OLFML2B (olfactomedin like 2B)
- ANKRD12 (ankyrin repeat domain 12)
- CD55 (CD55 molecule (Cromer blood group))
- ITIH3 (inter-alpha-trypsin inhibitor heavy chain 3)
- EP300 (EP300 lysine acetyltransferase)
- GPATCH3 (G-patch domain containing 3)
- CHPF2 (chondroitin polymerizing factor 2)
- COX7A2 (cytochrome c oxidase subunit 7A2)
- PROS1 (protein S)
- CD81 (CD81 molecule)
- DNAJB2 (DnaJ heat shock protein family (Hsp40) member B2)
- BCL2L10 (BCL2 like 10)
- TFDP1 (transcription factor Dp-1)
- AHSA1 (activator of HSP90 ATPase activity 1)
- DNAJC12 (DnaJ heat shock protein family (Hsp40) member C12)
- DTX2 (deltex E3 ubiquitin ligase 2)
- SLC37A4 (solute carrier family 37 member 4)
- PPP1R13B (protein phosphatase 1 regulatory subunit 13B)
- SATB1 (SATB homeobox 1)
- IQCH (IQ motif containing H)
- ST6GALNAC2 (ST6 N-acetylgalactosaminide alpha-2,6-sialyltransferase 2)
- EHD3 (EH domain containing 3)
- CREM (cAMP responsive element modulator)
- PIGB (phosphatidylinositol glycan anchor biosynthesis class B)
- TGM3 (transglutaminase 3)
- MVB12B (multivesicular body subunit 12B)
- TCERG1 (transcription elongation regulator 1)
- NTRK2 (neurotrophic receptor tyrosine kinase 2)
- ZFAND5 (zinc finger AN1-type containing 5)
- CA14 (carbonic anhydrase 14)
- ERLIN1 (ER lipid raft associated 1)
- MAP2K6 (mitogen-activated protein kinase kinase 6)
- CRB1 (crumbs cell polarity complex component 1)
- ARFGAP1 (ARF GTPase activating protein 1)
- HDC (histidine decarboxylase)
- KCNK5 (potassium two pore domain channel subfamily K member 5)
- AKT3 (AKT serine/threonine kinase 3)
- ABHD6 (abhydrolase domain containing 6, acylglycerol lipase)
- CACNA1I (calcium voltage-gated channel subunit alpha1 I)
- ITM2B (integral membrane protein 2B)
- GHITM (growth hormone inducible transmembrane protein)
- KRT5 (keratin 5)
- ALOX5AP (arachidonate 5-lipoxygenase activating protein)
- ITPR1 (inositol 1,4,5-trisphosphate receptor type 1)
- TRAPPC6A (trafficking protein particle complex subunit 6A)
- NALF2 (NALCN channel auxiliary factor 2)
- GPR161 (G protein-coupled receptor 161)
- AHCYL2 (adenosylhomocysteinase like 2)
- COX7B (cytochrome c oxidase subunit 7B)
- ANK2 (ankyrin 2)
- B3GALT1 (beta-1,3-galactosyltransferase 1)
- CLEC16A (C-type lectin domain containing 16A)
- ADD3 (adducin 3)
- ARHGAP35 (Rho GTPase activating protein 35)
- FUBP1 (far upstream element binding protein 1)
- IL6ST (interleukin 6 cytokine family signal transducer)
- FAM222B (family with sequence similarity 222 member B)
- TFAP2A (transcription factor AP-2 alpha)
- KIF18B (kinesin family member 18B)
- SPIDR (scaffold protein involved in DNA repair)
- ADAM23 (ADAM metallopeptidase domain 23)
- CENPS (centromere protein S)
- PTPN13 (protein tyrosine phosphatase non-receptor type 13)
- CPNE6 (copine 6)
- CHIC2 (cysteine rich hydrophobic domain 2)
- LINC00574 (long independently transcribed non-coding RNA 574)
- HMGB3 (high mobility group box 3)
- PPID (peptidylprolyl isomerase D)
- NOSIP (nitric oxide synthase interacting protein)
- CALY (calcyon neuron specific vesicular protein)
- CHRNA4 (cholinergic receptor nicotinic alpha 4 subunit)
